Dimethyl fumarate_A-427
Homo sapiens, Harmonizome dataset Tahoe Therapeutics Tahoe 100M Perturbation Atlas

Dimethyl fumarate perturbation in A-427 cell line (Tahoe Therapeutics)

Set type: drug perturbation
Association: gene-drug perturbation associations by differential expression of gene following drug perturbation
Measurement: gene expression by RNA-seq

Increased expression (100):
- PDE4D (phosphodiesterase 4D)
- TENM3 (teneurin transmembrane protein 3)
- YAP1 (Yes1 associated transcriptional regulator)
- MMP12 (matrix metallopeptidase 12)
- GAPDH (glyceraldehyde-3-phosphate dehydrogenase)
- SEMA3A (semaphorin 3A)
- DCBLD2 (discoidin, CUB and LCCL domain containing 2)
- NLGN1 (neuroligin 1)
- ROBO2 (roundabout guidance receptor 2)
- HNRNPA2B1 (heterogeneous nuclear ribonucleoprotein A2/B1)
- PDGFC (platelet derived growth factor C)
- ERRFI1 (ERBB receptor feedback inhibitor 1)
- ITGB1 (integrin subunit beta 1)
- DST (dystonin)
- CELF2 (CUGBP Elav-like family member 2)
- ADGRG6 (adhesion G protein-coupled receptor G6)
- TMEM41B (transmembrane protein 41B)
- NEK7 (NIMA related kinase 7)
- HSPA8 (heat shock protein family A (Hsp70) member 8)
- EGLN1 (egl-9 family hypoxia inducible factor 1)
- SMYD3 (SET and MYND domain containing 3)
- ATP11A (ATPase phospholipid transporting 11A)
- BIRC2 (baculoviral IAP repeat containing 2)
- IMMP2L (inner mitochondrial membrane peptidase subunit 2)
- TNPO1 (transportin 1)
- WWOX (WW domain containing oxidoreductase)
- KIF5B (kinesin family member 5B)
- TXNRD1 (thioredoxin reductase 1)
- RRM2 (ribonucleotide reductase regulatory subunit M2)
- XPO1 (exportin 1)
- GASK1B (golgi associated kinase 1B)
- MTAP (methylthioadenosine phosphorylase)
- EPHA6 (EPH receptor A6)
- AXIN2 (axin 2)
- ZBTB20 (zinc finger and BTB domain containing 20)
- CXADR (CXADR cell adhesion molecule)
- EXOC6B (exocyst complex component 6B)
- CRIM1 (cysteine rich transmembrane BMP regulator 1)
- EIF4B (eukaryotic translation initiation factor 4B)
- TOP2A (DNA topoisomerase II alpha)
- SMC4 (structural maintenance of chromosomes 4)
- STARD4 (StAR related lipid transfer domain containing 4)
- MPG (N-methylpurine DNA glycosylase)
- TAS2R14 (taste 2 receptor member 14)
- H1-0 (H1.0 linker histone)
- POLR2A (RNA polymerase II subunit A)
- DYNC1H1 (dynein cytoplasmic 1 heavy chain 1)
- MGAT4C (MGAT4 family member C)
- EDARADD (EDAR associated via death domain)
- MKI67 (marker of proliferation Ki-67)
- PDE4B (phosphodiesterase 4B)
- EIF3A (eukaryotic translation initiation factor 3 subunit A)
- PGK1 (phosphoglycerate kinase 1)
- HSP90AB1 (heat shock protein 90 alpha family class B member 1)
- LOC112694756 (uncharaterized LOC112694756)
- MED13L (mediator complex subunit 13L)
- ZNF217 (zinc finger protein 217)
- USP34 (ubiquitin specific peptidase 34)
- PUM2 (pumilio RNA binding family member 2)
- RTN4 (reticulon 4)
- IPO7 (importin 7)
- SLC38A2 (solute carrier family 38 member 2)
- VMP1 (vacuole membrane protein 1)
- YBX3 (Y-box binding protein 3)
- MDM2 (MDM2 proto-oncogene)
- PRRC2A (proline rich coiled-coil 2A)
- CTNNA1 (catenin alpha 1)
- TRA2B (transformer 2 beta homolog)
- SMCHD1 (structural maintenance of chromosomes flexible hinge domain containing 1)
- ENO1 (enolase 1)
- WDPCP (WD repeat containing planar cell polarity effector)
- UAP1 (UDP-N-acetylglucosamine pyrophosphorylase 1)
- YEATS2 (YEATS domain containing 2)
- EIF4A2 (eukaryotic translation initiation factor 4A2)
- EEF1A1 (eukaryotic translation elongation factor 1 alpha 1)
- CEP192 (centrosomal protein 192)
- LMO7 (LIM domain 7)
- CEP95 (centrosomal protein 95)
- KDM3A (lysine demethylase 3A)
- KIAA1328 (KIAA1328)
- CCSER1 (coiled-coil serine rich protein 1)
- SEMA3C (semaphorin 3C)
- EEF2 (eukaryotic translation elongation factor 2)
- NCAPD2 (non-SMC condensin I complex subunit D2)
- ERBB4 (erb-b2 receptor tyrosine kinase 4)
- OGA (O-GlcNAcase)
- CPOX (coproporphyrinogen oxidase)
- ANKRD12 (ankyrin repeat domain 12)
- NPM1 (nucleophosmin 1)
- CRISPLD1 (cysteine rich secretory protein LCCL domain containing 1)
- CENPF (centromere protein F)
- SPTBN1 (spectrin beta, non-erythrocytic 1)
- NUP153 (nucleoporin 153)
- CHD1 (chromodomain helicase DNA binding protein 1)
- LDHA (lactate dehydrogenase A)
- LRRTM4 (leucine rich repeat transmembrane neuronal 4)
- KPNA4 (karyopherin subunit alpha 4)
- PRKDC (protein kinase, DNA-activated, catalytic subunit)
- VCL (vinculin)
- PCDH7 (protocadherin 7)

Decreased expression (100):
- PTMA (prothymosin alpha)
- AREG (amphiregulin)
- VIM (vimentin)
- TMSB10 (thymosin beta 10)
- RPL35A (ribosomal protein L35a)
- INTS6 (integrator complex subunit 6)
- HMGA2 (high mobility group AT-hook 2)
- FTL (ferritin light chain)
- EHBP1 (EH domain binding protein 1)
- HSPB1 (heat shock protein family B (small) member 1)
- RPS27A (ribosomal protein S27a)
- SCD (stearoyl-CoA desaturase)
- RPS8 (ribosomal protein S8)
- RPS23 (ribosomal protein S23)
- EGR1 (early growth response 1)
- RPS3 (ribosomal protein S3)
- RPS29 (ribosomal protein S29)
- HSPA5 (heat shock protein family A (Hsp70) member 5)
- RPS13 (ribosomal protein S13)
- RPL37A (ribosomal protein L37a)
- RAB7A (RAB7A, member RAS oncogene family)
- SRGAP1 (SLIT-ROBO Rho GTPase activating protein 1)
- HERC4 (HECT and RLD domain containing E3 ubiquitin protein ligase 4)
- S100A6 (S100 calcium binding protein A6)
- CALR (calreticulin)
- IFIH1 (interferon induced with helicase C domain 1)
- TUBA1B (tubulin alpha 1b)
- AKAP12 (A-kinase anchoring protein 12)
- LOC102724023 (glutamine amidotransferase class 1 domain containing 3B)
- S100A11 (S100 calcium binding protein A11)
- RPL31 (ribosomal protein L31)
- S100A10 (S100 calcium binding protein A10)
- HMGA1 (high mobility group AT-hook 1)
- TPT1 (tumor protein, translationally-controlled 1)
- RPS14 (ribosomal protein S14)
- LRRC23 (leucine rich repeat containing 23)
- TPM4 (tropomyosin 4)
- RPS25 (ribosomal protein S25)
- RPS24 (ribosomal protein S24)
- P4HA1 (prolyl 4-hydroxylase subunit alpha 1)
- NAP1L1 (nucleosome assembly protein 1 like 1)
- PABPC1 (poly(A) binding protein cytoplasmic 1)
- SMURF2 (SMAD specific E3 ubiquitin protein ligase 2)
- RPL34 (ribosomal protein L34)
- TOMM20 (translocase of outer mitochondrial membrane 20)
- RPS27 (ribosomal protein S27)
- CUX1 (cut like homeobox 1)
- TBCA (tubulin folding cofactor A)
- HSP90B1 (heat shock protein 90 beta family member 1)
- DNAJA1 (DnaJ heat shock protein family (Hsp40) member A1)
- RPL9 (ribosomal protein L9)
- ERO1A (endoplasmic reticulum oxidoreductase 1 alpha)
- RPS6 (ribosomal protein S6)
- RPLP2 (ribosomal protein lateral stalk subunit P2)
- RPS11 (ribosomal protein S11)
- GCG (glucagon)
- CALM1 (calmodulin 1)
- ZCCHC7 (zinc finger CCHC-type containing 7)
- SLC38A1 (solute carrier family 38 member 1)
- HSPH1 (heat shock protein family H (Hsp110) member 1)
- NAV3 (neuron navigator 3)
- DKK1 (dickkopf Wnt signaling pathway inhibitor 1)
- YWHAB (tyrosine 3-monooxygenase/tryptophan 5-monooxygenase activation protein beta)
- RPS10 (ribosomal protein S10)
- HLA-B (major histocompatibility complex, class I, B)
- MAP1LC3B (microtubule associated protein 1 light chain 3 beta)
- TM4SF1 (transmembrane 4 L six family member 1)
- TIMP2 (TIMP metallopeptidase inhibitor 2)
- DDIT3 (DNA damage inducible transcript 3)
- CSMD3 (CUB and Sushi multiple domains 3)
- BRI3BP (BRI3 binding protein)
- HLA-A (major histocompatibility complex, class I, A)
- RPL36A (ribosomal protein L36a)
- CCT4 (chaperonin containing TCP1 subunit 4)
- RBMS3 (RNA binding motif single stranded interacting protein 3)
- RPS15 (ribosomal protein S15)
- RPS12 (ribosomal protein S12)
- GNAS (GNAS complex locus)
- MYADM (myeloid associated differentiation marker)
- FAM162A (family with sequence similarity 162 member A)
- PCF11 (PCF11 cleavage and polyadenylation factor subunit)
- S100A9 (S100 calcium binding protein A9)
- RPL23 (ribosomal protein L23)
- LDHB (lactate dehydrogenase B)
- MACF1 (microtubule actin crosslinking factor 1)
- RPL10A (ribosomal protein L10a)
- CNRIP1 (cannabinoid receptor interacting protein 1)
- SERPINB2 (serpin family B member 2)
- DIP2B (DIP2 acetate--CoA ligase B (putative))
- SYT1 (synaptotagmin 1)
- IFITM3 (interferon induced transmembrane protein 3)
- CLDN1 (claudin 1)
- EGFR (epidermal growth factor receptor)
- CAP1 (cyclase associated actin cytoskeleton regulatory protein 1)
- ASAP1 (ArfGAP with SH3 domain, ankyrin repeat and PH domain 1)
- GJA1 (gap junction protein alpha 1)
- SERBP1 (SERPINE1 mRNA binding protein 1)
- HSP90AA1 (heat shock protein 90 alpha family class A member 1)
- SPDYA (speedy/RINGO cell cycle regulator family member A)
- RASAL2 (RAS protein activator like 2)
